# Letrozole-250 mg/kg in Corn Oil-Rat-Liver-3d

Organism: Rattus norvegicus
Source: Enrichr library DrugMatrix
Set type: genes differentially expressed in rat or human cells and tissues after a compound
Resource: https://ntp.niehs.nih.gov/drugmatrix/

Up-regulated or higher (280):
Aadat, Acaa2, Acat1, Acly, Acox2, Acp2, Acta2, Adora3, Adra1b, Adsl, Auh, Ak2, Akap4, Akr7a3, Alas1, Aldh6a1, Ankrd13c, Aox1, Apoo, Arg1, Arhgef7, Armc10, As3mt, Asic3, Atg101,
Atp5f1a, Atp5f1c, Atp5mc1, Atp5mf, Atp5pb, Atp5po, Atp6v1c1, Atp6v1f, Baat, Banf1, Bckdhb, Bkgd, Bola1, Bola3, C2, C3, C9, Camk1, Canx, Cd74, Cdc50a, Chchd3, Chka, Chpt1, Cisd1,
Clta, Cltc, Cmbl, Cmc1, Commd9, Comt, Cox7b, Cpeb4, Creg1, Cyb5a, Cycs, Cyp26b1, Cyp2a2, Cyp2c11, Cyp2c22, Cyp2c6, Cyp3a18, Cyp3a23-3a1, Cyp51, Ddc, Ddx21, Ddx27, Dnajc3, Dpys, Dstn,
Eef2, Eif3h, Enpp3, Ephx1, Esd, Etfb, Fads1, Fam162a, Fam89b, Fbxw5, Fetub, Gadd45a, Gck, Gclc, Gk, Glmp, Glod4, Glod5, Glul, Glyatl2, Gsr, Gsta2, Gstm1, Gstt3, Havcr1,
Hibadh, Hmg20b, Hmga2, Hmgb1, Hmgcs1, Hmgn1, Hsd17b10, Hsd17b12, Hspa5, Hspe1, Icam1, Id2, Ifrd1, Insig2, Irak1, Isca2, Itih4, Kdelr2, Klf6, Krcc1, L3hypdh, Ldhal1, Lman1, Lrpprc, Luc7l2,
Lypla1, Mal2, Map2k5, Mapk14, Mdh2, Me1, Mgst1, Mif, Mlycd, Mrpl18, Mrpl53, Mrps28, Mrps33, Mrps35, Mtx2, Nae1, Ndel1, Ndufs2, Nfe2l2, Nipsnap1, Nlgn2, Nme1, Nme2, Nop10, Notch2,
Nptxr, Nqo1, Nrep, Nudt21, Nudt4, Oas1k, Ola1, Os9, Osbpl9, Pabir1, Pacc1, Paics, Park7, Pcbp1, Pcca, Pdcd2, Pdcd6ip, Pdf, Pdk4, Pecr, Pfdn1, Pfkfb1, Pgap6, Pgk1, Pmpca,
Pon1, Pon2, Popdc2, Ppa1, Ppcs, Ppp1ca, Ppp1r3c, Ppp4r3a, Prdx1, Prodh1, Psma2, Psma4, Psmb4, Psmc1, Ptcd3, Pts, Pyroxd2, Rab5if, Ran, Rbbp7, Rbis, Rbm8a, Rbp1, Reep6, Retsat,
Rexo2, RGD1309362, RGD1561181, Rida, Rnase4, Rpl10a, Rpl23, Rpl32, Rpl35a, Rpl39, Rps10, Rps11, Rps19, Rps20, Rps5, Rps7-ps20, Rps8, Rpsa, Rras2, Sarnp, Sdf2l1, Sec11c, Selenof, Selenop, Sephs2,
Serp1, Serpina10, Slc22a18, Slc25a20, Slc25a25, Slc35b3, Slc39a4, Smim14, Smpdl3a, Spp2, Srsf11, Ssr2, Ssr3, Stard7, Stt3b, Sult1a1, Sumo3, Syvn1, Tceal8, Tcp1, Tfrc, Tgoln2, Timm13, Tm9sf2, Tmed10,
Tmed2, Tmed7, Tmed9, Tmem135, Tmem14c, Tmem150a, Tmem205, Tmem97, Tnfsf12, Tpsb2, Tsku, Tspan31, Ttc13, Tubb4b, Ube2g2, Ubl3, UGT1A6, Ugt2b15, Uqcrc2, Uqcrh, Use1, Usp14, Usp7, Vdac3, Vmp1,
Vps51, Ybx1, Zc3h15-ps3, Zfp36l1, Zfp638

Down-regulated or lower (320):
Pgrmc2, Acsl1, Lyve1, Hacd2, Orm1, Bmp1, Pdia3, Hal, Cyp7a1, Sult2a1, C4bpa, Mtarc1, Pklr, Dcxr, St3gal6, Ehhadh, Cd36, G6pc1, Il33, Rmnd5a, Sec11a, Vps25, Hoga1, Slco2b1, Sult1e1,
Cpb2, Dpyd, Sat2, Myh9, Pmvk, Lcat, Ndufb10, Slc27a2, Ephx2, Marchf6, Gusb, Pgrmc1, Col18a1, Agxt2, Txn1, Plpp3, Cd63, Stac3, Cpq, C17h6orf62-ps1, Alb, Kynu, Acsm2, Psme1, Mrpl41,
Ugdh, C1qa, Cebpa, Slc66a2, Acsl4, Rcbtb2, Ca3, Ang, Rps3a, Serf2, Tmem176a, Upb1, Serpina3c, Gc, Apoa5, Fbxo9, Cdip1, Tyrobp, Iah1, Crat, Sptbn1, Pttg1ip, Ldha, Sec31a, Cp,
Ndufs7, Mgat1, Alcam, Nit2, Vrk3, Snrnp25, P4hb, Id3, Csad, Rpl6, Pgap2, Mpnd, Pkdcc, Aldh3a2, Macrod1, Sigmar1, Pdia4, Akr1d1, Mvd, Coa5, Lypla2, Shmt2, C1qc, Tnfrsf9, Aspg,
Rps17, Polg2, Csrp1, Lrba, Abhd14b, Ctdsp1, Dio1, Xylb, Slc38a3, Apoc1, Serpina3n, Rps6, Arap1, Fcgrt, Igfbp2, Alad, Ca5a, Decr1, Smpd1, Gstp1, Cdo1, Mat1a, Cxcl12, Rab29, Ftcd,
Tpcn1, Adi1, Vtn, Adh1c, Osgin1, Ibsp, Slc25a10, Sgta, Hrg, Pigr, Abcb11, Tat, Cpt1a, Samm50, Dmgdh, Ppp2r1b, Cpn1, Acadm, Pemt, Pkig, Dpp4, Lrp1, Nme3, Bsg, Sft2d2,
Adamtsl4, Asgr2, Hao2, Emc3, Ugp2, Prph, Khk, Fads2, Acaa1b, Hacl1, Acox1, Copz1, Rexo4, Papss2, Abcc6, Abca8a, Ndufb8, Ebp, Wbp1l, Fmo1, Prodh2, Zfp36, Cyp1a2, CES5, Ywhah,
Atp5mc2, Clu, Copb2, Srd5a1, Slc40a1, Asgr1, Ncln, Plaat3, Grn, Fabp7, Ctss, Adtrp, SULT1C1, Ces1c, Ccdc126, Kcna2, F10, Hpn, Smad5, Jtb, Msmo1, Tsc22d1, Plk2, Sparc, Vkorc1,
Rdh10, Clec4f, Mrps24, Eef1b2, Mcee, Selenbp1, Itih3, Fasn, Puf60, C4bpb, Ahcy, Amacr, Slc37a4, Dlc1, Prdx4, Tst, Crb3, Fcna, Plg, Apoa2, Apcs, Urah, Mst1, Serping1, Gne,
Lamp1, Serpina11, Mrfap1, Acadvl, Ei24, Eci3, Slc2a2, Thnsl2, Guk1, Ddhd1, Gsta3, Slc22a7, Fbp1, RGD1565889, Tmbim6, Pah, Hsd17b2, Nsdhl, Unc5a, Enpep, Cdc42, Cyp2e1, Plbd2, Fkbp1a, Pnp,
Azgp1, Hadh, Pgam1, Slc6a13, Sod1, Akr1c14, Dab2ip, G0s2, LOC685548, Arf5, Pitpnb, Gjb1, Gckr, Fabp1, Stap2, Swi5, Mpc1, Sdc2, Gamt, Ccdc80, Rpl10, Pbld1, Cavin3, Mtarc2, Cfi,
Dgat2, Trir, Hp, Cops4, Serpina3m, Wbp2, Acads, Klkb1, Prkd3, Ntmt1, Atp5f1d, Prlr, Ppp1cc, Gnpnat1, Fmo5, Stmp1, Furin, Nr0b2, Psmg1, Srrm2, Golga7, Echs1, Gbe1, Dhtkd1, Fahd2a,
Lamp2, Bri3, Abhd2, Pdia5, Lamtor1, Npc2, Apoe, Hsd17b6, Rnf10, Ubl4a, Atp5mc3, Gnmt, Serpind1, HSD3B, Selenow, Pck1, Fah, Acadl, F5, Sqor
